Set: Vandetanib_SNU-423
Species: Homo sapiens
Database: Harmonizome dataset Tahoe Therapeutics Tahoe 100M Perturbation Atlas
Description: Vandetanib perturbation in SNU-423 cell line (Tahoe Therapeutics)
Set type: drug perturbation
Association: gene-drug perturbation associations by differential expression of gene following drug perturbation
Measurement: gene expression by RNA-seq

Increased expression (100):
- SOD2 (superoxide dismutase 2)
- HSP90B1 (heat shock protein 90 beta family member 1)
- NPM1 (nucleophosmin 1)
- ELL2 (elongation factor for RNA polymerase II 2)
- P4HA1 (prolyl 4-hydroxylase subunit alpha 1)
- CANX (calnexin)
- NPEPPS (aminopeptidase puromycin sensitive)
- KDM3A (lysine demethylase 3A)
- PGK1 (phosphoglycerate kinase 1)
- TPT1 (tumor protein, translationally-controlled 1)
- TMSB4X (thymosin beta 4 X-linked)
- AKAP12 (A-kinase anchoring protein 12)
- SCD (stearoyl-CoA desaturase)
- P4HA2 (prolyl 4-hydroxylase subunit alpha 2)
- AFF4 (ALF transcription elongation factor 4)
- SERINC1 (serine incorporator 1)
- COPB1 (coat protein complex I subunit beta 1)
- THBS2 (thrombospondin 2)
- MXI1 (MAX interactor 1, dimerization protein)
- STAG2 (STAG2 cohesin complex component)
- TRPM7 (transient receptor potential cation channel subfamily M member 7)
- YWHAE (tyrosine 3-monooxygenase/tryptophan 5-monooxygenase activation protein epsilon)
- YWHAZ (tyrosine 3-monooxygenase/tryptophan 5-monooxygenase activation protein zeta)
- ACSL4 (acyl-CoA synthetase long chain family member 4)
- PDE10A (phosphodiesterase 10A)
- PLOD2 (procollagen-lysine,2-oxoglutarate 5-dioxygenase 2)
- SRP54 (signal recognition particle 54)
- ESYT2 (extended synaptotagmin 2)
- SPAG9 (sperm associated antigen 9)
- NAP1L1 (nucleosome assembly protein 1 like 1)
- PJA2 (praja ring finger ubiquitin ligase 2)
- ANLN (anillin, actin binding protein)
- OGA (O-GlcNAcase)
- LAMP2 (lysosome associated membrane protein 2)
- ATP13A3 (ATPase 13A3)
- NF1 (neurofibromin 1)
- ARFGEF2 (ARF guanine nucleotide exchange factor 2)
- PIK3C2A (phosphatidylinositol-4-phosphate 3-kinase catalytic subunit type 2 alpha)
- CTNND1 (catenin delta 1)
- VDAC1 (voltage dependent anion channel 1)
- SFTPA2 (surfactant protein A2)
- USP9X (ubiquitin specific peptidase 9 X-linked)
- RAB6A (RAB6A, member RAS oncogene family)
- HSPA5 (heat shock protein family A (Hsp70) member 5)
- CADM1 (cell adhesion molecule 1)
- BZW1 (basic leucine zipper and W2 domains 1)
- SNX13 (sorting nexin 13)
- FHIP1A (FHF complex subunit HOOK interacting protein 1A)
- ITCH (itchy E3 ubiquitin protein ligase)
- BTAF1 (B-TFIID TATA-box binding protein associated factor 1)
- OSBPL8 (oxysterol binding protein like 8)
- AP2B1 (adaptor related protein complex 2 subunit beta 1)
- TNPO1 (transportin 1)
- KPNB1 (karyopherin subunit beta 1)
- AHNAK (AHNAK nucleoprotein)
- NIPBL (NIPBL cohesin loading factor)
- WDR45B (WD repeat domain 45B)
- SLC5A3 (solute carrier family 5 member 3)
- CREBRF (CREB3 regulatory factor)
- SBF2 (SET binding factor 2)
- CCDC47 (coiled-coil domain containing 47)
- RPS6KA3 (ribosomal protein S6 kinase A3)
- CUL4B (cullin 4B)
- RABGEF1 (RAB guanine nucleotide exchange factor 1)
- CAVIN1 (caveolae associated protein 1)
- PABPC1 (poly(A) binding protein cytoplasmic 1)
- ARB2A (ARB2 cotranscriptional regulator A)
- ERRFI1 (ERBB receptor feedback inhibitor 1)
- RAD21 (RAD21 cohesin complex component)
- CEP350 (centrosomal protein 350)
- FAM20C (FAM20C golgi associated secretory pathway kinase)
- FN1 (fibronectin 1)
- CD164 (CD164 molecule)
- TGFB2 (transforming growth factor beta 2)
- ARL6IP1 (ARL6 interacting reticulophagy regulator 1)
- WSB1 (WD repeat and SOCS box containing 1)
- HBP1 (HMG-box transcription factor 1)
- FLNB (filamin B)
- FBXO42 (F-box protein 42)
- MATR3 (matrin 3)
- NUFIP2 (nuclear FMR1 interacting protein 2)
- BIRC6 (baculoviral IAP repeat containing 6)
- SDCBP (syndecan binding protein)
- ZNF654 (zinc finger protein 654)
- CNNM2 (cyclin and CBS domain divalent metal cation transport mediator 2)
- STAU1 (staufen double-stranded RNA binding protein 1)
- ABI1 (abl interactor 1)
- ANKHD1 (ankyrin repeat and KH domain containing 1)
- CD2AP (CD2 associated protein)
- SEC31A (SEC31 homolog A, COPII component)
- SETD2 (SET domain containing 2, histone lysine methyltransferase)
- PHF3 (PHD finger protein 3)
- KMT2C (lysine methyltransferase 2C)
- STAT3 (signal transducer and activator of transcription 3)
- LOX (lysyl oxidase)
- PPFIA1 (PPFI scaffold protein A1)
- YWHAG (tyrosine 3-monooxygenase/tryptophan 5-monooxygenase activation protein gamma)
- PTPN12 (protein tyrosine phosphatase non-receptor type 12)
- EGLN1 (egl-9 family hypoxia inducible factor 1)
- RIOK3 (RIO kinase 3)

Decreased expression (100):
VIM, TMSB10, SPARC, HLA-B, VEGFA, DCBLD2, MT2A, RPS6, CD44, FTL, C3, RPS12, RPL23, RPL37A, FRMD4A, ATRX, PHLDA1, B2M, MSN, UBC, GAPDH, RPS3, TNS3, RPLP2, RPS19,
EGR1, IFITM3, RPS27A, PKM, FNDC3B, ZFP36L1, SRRM2, TPM1, LDHA, MARCKS, FTH1, EEF2, RPS14, HMGA1, ENO2, GBE1, BICC1, NAV1, KCNMA1, RPL36, IER3, RPL5, IFIT2, RNF213, DST,
ZSWIM6, RPL19, HDAC9, CITED2, EDIL3, HLA-A, RPS8, IL1RAPL1, ATXN1, RPL9, LRRFIP1, COL6A3, NAV2, MX1, HSP90AA1, RBCK1, ANKRD11, EEF1G, RPS23, P4HB, RBMS3, FLNA, FRMPD4, NCOR2, POTEF,
TIMP2, NHS, TAPBP, RPL17-C18orf32, SERPINE1, RPS4X, PFN1, DEK, RPS29, RPS10, LGALS3BP, RPL26, MAGI2, WTAP, RPL28, RIGI, BRD4, ISG15, PRR16, EGFR, AFF3, DEPP1, IMMP2L, RPL27, RPL35A
